C4A
Homo sapiens, Harmonizome dataset LINCS L1000 CMAP CRISPR Knockout Consensus Signatures

complement component 4A (Rodgers blood group). This gene encodes the acidic form of complement factor 4, part of the classical activation pathway. The protein is expressed as a single chain precursor which is proteolytically cleaved into a trimer of alpha, beta, and gamma chains prior to secretion. The trimer provides a surface for interaction between the antigen-antibody complex and other complement components. The alpha chain is cleaved to release C4 anaphylatoxin, an antimicrobial peptide and a mediator of local inflammation. Deficiency of this protein is associated with systemic lupus erythematosus and type I diabetes mellitus. This gene localizes to the major histocompatibility complex (MHC) class III region on chromosome 6. Varying haplotypes of this gene cluster exist, such that individuals may have 1, 2, or 3 copies of this gene. Two transcript variants encoding different isoforms have been found for this gene. [provided by RefSeq, Nov 2014] (NCBI Entrez Gene Database, 720)

Link: https://ncbi.nlm.nih.gov/gene/720
Set type: gene perturbation
Association: gene-gene associations by differential expression of gene A following perturbation of gene B
Measurement: gene expression by L1000 assay

Increased expression (249):
MAGEA3 IFI27 AKR1B10 PI3 MAGEA12 ATF3 CXCL8 SPRR2B SERPINB2 ISG20 SFN KRT14 ASS1 S100A7 DEFB1 TMEM176B TSPAN8 SPATS2L EIF1AY DKK1 WASHC4 F2RL1 MAGEA1 CALB1 CLTB
SERPINB5 TMEM176A KLK10 TNFAIP3 FABP5 ADM TRIM29 GPRC5A MTUS1 EFNA1 ABCG2 GBP2 EIF5 S100P ISG15 LY6D GPX2 KRT6A SPRR3 PRDX1 KDM5D RPS4Y1 SLPI SPINK1 POSTN
MAL EMP1 ZNF395 LAMC2 MT1X CA12 CDA LAMA2 JPT2 COL3A1 BPGM HMOX1 PALLD IL32 PSMD4 COL1A2 SLC7A7 SPRR1B SPRR1A KRT17 IFIT1 MKNK1 HEY1 CHAC1 KRT16
FERMT1 GCNT3 LGALS4 RELB S100A10 PTHLH RFTN1 HSPA1A HSPA2 NUDT9 LY96 KRT6B MYRF IL1R2 AOC1 HSPA6 DSG3 ADAMTS5 KLK13 ABLIM1 FOXO1 IL15RA TP53I3 COL5A2 CD53
PIM1 SSX1 CNTN1 ETHE1 CD163 C1QB IFIT3 ATF4 CARMIL1 MAFF MVP AKR1C2 ARL14 ZNF706 FGFBP1 MMP19 SAMD9 SLC7A11 RHCG ANXA2P2 HS2ST1 MT2A CSRP2 DSP RHOF
KRT19 TUBB2A BIK UPP1 GATA6 CHST15 IGF2BP3 H2AC6 S100A2 CXCL5 XPO7 CLEC2B PLIN3 DDX3Y PCSK5 PARP12 ADH5 NFKBIA KLF7 CAMK2N1 OAS1 EGR2 IFI44 SERPINB1 LAMB3
ANO1 GCH1 HBEGF SATB2 TRIM16 S100A11 FGB HOXB7 MRPL18 VDAC2 C1QA PSMB8 SLC12A2 IL15 CEACAM5 TYMP CDKN1A CCL20 SCRG1 SLC39A14 MT1HL1 C1S CASP7 MAPK6 S100A9
MUC5B POPDC3 RTP4 SNHG14 AKAP12 KLF6 CST1 TIPARP TDRD7 S100A14 VNN1 KRT13 CRNN CD14 CHPT1 OPTN SAT1 EMC2 TMEM100 VSIG4 SELE KYNU RGCC IFI44L MYO1C
MT1H HSP90AA1 CHST11 PPIC DDIT3 DEPP1 ERP44 UBE2L6 TXN IFI35 SLC35G2 MUC13 FXYD3 MT1G GRK5 ELP3 NRCAM SSBP2 CLDN10 DNAJB2 OAS2 SLC31A2 TM4SF4 SLC12A7 HOMER1
FAR2 SLC2A5 TICAM1 PODXL ANXA1 TNFRSF10B HSPD1 SNCAIP UBE2H ADA CNOT4 TMPRSS4 IGFBP6 CXCL2 SH3GLB1 CFH APOL2 OSR2 ELF3 BAG2 SMAD3 BECN1 CRCT1 AP2B1

Decreased expression (249):
DNAJA3, SMC1A, PTGS2, GET1, PCP4, TBC1D9, TM7SF2, XIC, DEGS1, ESR1, RAPSN, AZGP1, CPB1, CHI3L1, TSPAN13, TNC, LDOC1, PRKAR2B, AGTR1, FCER1A, DHCR24, PRDX2, DHCR7, CYP1B1, ADCY1,
CIT, IRX5, QPCT, FASN, CD36, TGFBI, HBD, APLP2, P4HB, MYBL1, APMAP, BEX1, OLFM1, CST3, CD320, LEF1, SORBS2, TXLNA, RTN1, DCLK1, NFATC3, MAP7, KCNS3, ARHGAP29, CCL19,
TRIB2, MLPH, MMP9, HBB, EPHX1, FIS1, BANK1, DGKZ, LSM5, CPE, SNX10, NOTCH2, SLC39A6, KAZN, KCNK3, SCUBE2, NEK2, FOXM1, H1-10, PRRC2A, SLC37A4, DEFA4, NRGN, CTBP1, ADGRF5,
WDR7, DNAJC12, CHRDL1, CXCL12, SLC44A4, OBSL1, LEPR, ZNF512B, PIK3R1, ITGA4, CADPS2, CEP15, GNAS, RAB38, ELAPOR1, LYZ, ARID1A, EIF5A, CNN3, PLEK, HAUS3, CELSR2, CDH1, ZBTB18, SRP9,
RNPS1, PRKAR1A, GBE1, PHACTR2, JCHAIN, IDO1, TMEM158, PLAT, TGFB1, VARS1, CRYM, CNNM3, SH3BGRL, TIMM22, TIMP3, FADS1, ALPL, NEFH, LSM2, CXCL14, PDGFC, GFRA1, TMSB15A, CEACAM8, YKT6,
ACAD8, RERE, NUMA1, ADH1B, PF4, MAP3K5, STEAP3, CCNB2, CROCCP2, IPO9, KCND3, CDS1, PCLO, DYNLL1, CEBPA, NETO2, PRG2, TPSAB1, ORC1, NVL, HNRNPA3, RRAGA, PGC, TRMT5, FABP4,
PTP4A2, INSIG1, GRIA2, EHMT2, HIPK1, TSPYL1, HELLS, BSCL2, FGFR3, DACH1, NPY1R, NAV2, CELSR1, CRIP2, TSPYL5, SELL, DEAF1, KIAA0513, HCRT, SFTPD, TTC39A, ASPM, CCNF, IGFBP5, RNASE2,
AHSP, CAMP, PCSK1N, PPP1R1A, ABCA2, PID1, TMEM14B, LXN, NSD2, IARS2, GPD1L, PLAAT1, MANSC1, CDC42EP3, CADM1, NAA40, ADAT1, FEN1, SIDT1, CACNA2D2, NPY, NRXN3, SEZ6L2, LTF, AKR1B1,
TROAP, CYP51A1, FLNA, RAB21, BCAT2, PCSK1, TMEM254, SLC2A4RG, ISYNA1, SPOCK1, CYP2B6, TNFSF13B, ABCB6, CD40, PRKDC, RNF43, SLCO4C1, TIMP1, GTSE1, KIF18B, THBS1, NOTCH2NLA, ESYT1, SRRM1, TMBIM4,
NMU, SV2A, OGDH, PRC1, CALD1, EXPH5, TSPAN12, ARG2, NUP210, HMGB2, MAGEF1, AGPAT1, TACC3, BTBD2, NUSAP1, TSPAN7, RASA4, MINPP1, CLGN, NDRG2, GREB1, RAI2, ATP13A2, SPCS3
